Organism: Homo sapiens
Source: Enrichr library LINCS L1000 Chem Pert
Set type: genes differentially expressed after treatment with a drug or compound
Resource: https://clue.io/

Up-regulated or higher (91):
AARS1, ALDH2, APBB2, ARG2, ARHGEF2, ASNS, ASS1, ATF3, ATF4, BIRC3, CBS, CD55, CDC42BPA, CEBPB, CEBPG, CHAC1, CHI3L1, CIAO3, CLEC7A, CTH, CXCL10, DDIT3, DDIT4, DEPP1, EIF5A,
EPRS1, FPR1, G0S2, GADD45A, GARS1, GDF15, GFPT1, GRB10, GTPBP2, GUSBP11, HAPLN1, HMOX1, HSPA9, IARS1, ICAM1, IFI6, IFRD1, IGFBP3, IGHM, IGKV1-5, IGL, IL1R2, INHBE, LGR5, LONP1,
LOX, MAGEA3, MAGEA6, MARS1, MMP1, MOCOS, MTHFD2, MX1, NARS1, NGRN, NIBAN1, NMRK1, NUPR1, PCK2, PHGDH, PLAC8, PSAT1, PSPH, PYCR1, SARS1, SH2D1A, SHMT2, SLC1A4, SLC39A14, SLC7A1,
SLC7A11, SOD2, STC2, SYNE2, TARS1, TNFRSF12A, TREM1, TSC22D3, UPP1, VEGFA, VSIG4, WARS1, XAF1, XBP1, XPOT, YARS1

Down-regulated or lower (50):
- ALDH1A2 (aldehyde dehydrogenase 1 family member A2)
- ALDOC (aldolase, fructose-bisphosphate C)
- BAG3 (BAG cochaperone 3)
- BHLHE41 (basic helix-loop-helix family member e41)
- BNIP3 (BCL2 interacting protein 3)
- CEACAM6 (CEA cell adhesion molecule 6)
- CLCA2 (chloride channel accessory 2)
- CLIC3 (CLIC family member 3)
- COL1A1 (collagen type I alpha 1 chain)
- CYP1B1 (cytochrome P450 family 1 subfamily B member 1)
- DKK3 (dickkopf Wnt signaling pathway inhibitor 3)
- DPYSL2 (dihydropyrimidinase like 2)
- EGR2 (early growth response 2)
- FARP1 (FERM, ARH/RhoGEF and pleckstrin domain protein 1)
- FSTL1 (follistatin like 1)
- GABRE (gamma-aminobutyric acid type A receptor subunit epsilon)
- GATA2 (GATA binding protein 2)
- GPER1 (G protein-coupled estrogen receptor 1)
- IGF1 (insulin like growth factor 1)
- IRF8 (interferon regulatory factor 8)
- KCTD12 (potassium channel tetramerization domain containing 12)
- KIF14 (kinesin family member 14)
- LAMA4 (laminin subunit alpha 4)
- LRP4 (LDL receptor related protein 4)
- MAP7 (microtubule associated protein 7)
- MARCKS (myristoylated alanine rich protein kinase C substrate)
- MATN2 (matrilin 2)
- NEBL (nebulette)
- NEFH (neurofilament heavy chain)
- PGC (progastricsin)
- PKP1 (plakophilin 1)
- POSTN (periostin)
- PPP1R3C (protein phosphatase 1 regulatory subunit 3C)
- QPCT (glutaminyl-peptide cyclotransferase)
- RAMP1 (receptor activity modifying protein 1)
- RNH1 (ribonuclease/angiogenin inhibitor 1)
- S100A10 (S100 calcium binding protein A10)
- SASH1 (SAM and SH3 domain containing 1)
- SCD (stearoyl-CoA desaturase)
- SEMA3C (semaphorin 3C)
- SEPTIN9 (septin 9)
- SFN (stratifin)
- SLC16A3 (solute carrier family 16 member 3)
- SLC5A3 (solute carrier family 5 member 3)
- SPARC (secreted protein acidic and cysteine rich)
- TGFB1 (transforming growth factor beta 1)
- TGFBI (transforming growth factor beta induced)
- TGFBR2 (transforming growth factor beta receptor 2)
- TRIP6 (thyroid hormone receptor interactor 6)
- TUBA1A (tubulin alpha 1a)

Set: LJP005 A375 24H-erlotinib-10
